Organism: Homo sapiens
Source: Harmonizome dataset DeepCoverMOA Drug Mechanisms of Action
Set type: drug perturbation
Association: gene-small molecule associations by differential expression of gene following small molecule perturbation
Measurement: protein expression by mass spectrometry

High expression (99):
PIP, ALPK3, CLK1, CLK4, SLC45A4, AZGP1, ZNF449, IRAK2, CLK3, NDFIP1, ARHGEF4, ZNF367, ERICH5, IER5, DNAH12, FCHO1, ORC3, SLC30A3, ZNF394, ABHD18, LYST, H1-6, SAXO6, SBSN, HAPLN3,
CRAMP1, ZNF436, TGDS, PAXIP1, CCAR2, ICAM5, DYNC2I1, POLR2J, TRIB1, MIEF2, CEPT1, TIMP3, HYKK, ZNF354A, ATE1, TUT1, C5, CKM, ADIPOR1, FRMPD3, WDR53, CCDC28A, FAM120C, KIAA0586, FGD6,
DOLK, USP37, ZNF664, IL17RB, ACTL8, TP53, DUOX1, ART5, CAPZB, SLC30A7, UBQLN1, ATAT1, CAV2, NR4A1, EMP3, STMN1, CAMK1D, HNRNPK, CCDC57, DUSP6, MED4, PTTG1IP, PHLDA3, KITLG, NAA80,
CNPY2, FOXRED2, MARCKS, DYNLT2B, HSCB, COL17A1, PLEKHJ1, FBXL8, ZNF354B, BMP4, C9orf72, ATP5IF1, LIMCH1, CDC25A, ZNF451, SKIL, ISYNA1, GALNT14, CCDC110, CDKN1B, F13A1, CDC45, LINGO1, ITM2B

Low expression (100):
- FAT4 (FAT atypical cadherin 4)
- KMT2B (lysine methyltransferase 2B)
- ADGRF1 (adhesion G protein-coupled receptor F1)
- BCOR (BCL6 corepressor)
- HNRNPU (heterogeneous nuclear ribonucleoprotein U)
- DOCK3 (dedicator of cytokinesis 3)
- ANO8 (anoctamin 8)
- NAV2 (neuron navigator 2)
- MT1X (metallothionein 1X)
- EYS (EGF-like photoreceptor maintenance factor)
- EIF5A2 (eukaryotic translation initiation factor 5A2)
- GPATCH2L (G-patch domain containing 2 like)
- PHF1 (PHD finger protein 1)
- AKAP6 (A-kinase anchoring protein 6)
- PRR36 (proline rich 36)
- ZFP90 (ZFP90 zinc finger protein)
- PTPDC1 (protein tyrosine phosphatase domain containing 1)
- SH2B3 (SH2B adaptor protein 3)
- HYCC2 (hyccin PI4KA lipid kinase complex subunit 2)
- IGFN1 (immunoglobulin like and fibronectin type III domain containing 1)
- DCBLD1 (discoidin, CUB and LCCL domain containing 1)
- HEXIM2 (HEXIM P-TEFb complex subunit 2)
- PRR3 (proline rich 3)
- TWSG1 (twisted gastrulation BMP signaling modulator 1)
- NES (nestin)
- NEU1 (neuraminidase 1)
- CNTLN (centlein)
- SHPRH (SNF2 histone linker PHD RING helicase)
- ADAP2 (ArfGAP with dual PH domains 2)
- REEP3 (receptor accessory protein 3)
- MYO15B (myosin XVB)
- UPRT (uracil phosphoribosyltransferase homolog)
- SHANK2 (SH3 and multiple ankyrin repeat domains 2)
- ABI1 (abl interactor 1)
- PLEC (plectin)
- CREG1 (cellular repressor of E1A stimulated genes 1)
- PREX1 (phosphatidylinositol-3,4,5-trisphosphate dependent Rac exchange factor 1)
- DUSP14 (dual specificity phosphatase 14)
- MCOLN1 (mucolipin TRP cation channel 1)
- RUBCN (rubicon autophagy regulator)
- IGFBP6 (insulin like growth factor binding protein 6)
- TMBIM6 (transmembrane BAX inhibitor motif containing 6)
- PRKAA2 (protein kinase AMP-activated catalytic subunit alpha 2)
- SPRY4 (sprouty RTK signaling antagonist 4)
- SPCS1 (signal peptidase complex subunit 1)
- LAMC2 (laminin subunit gamma 2)
- TLE1 (TLE family member 1, transcriptional corepressor)
- LZTS1 (leucine zipper tumor suppressor 1)
- AHNAK2 (AHNAK nucleoprotein 2)
- H1-2 (H1.2 linker histone, cluster member)
- IER3IP1 (immediate early response 3 interacting protein 1)
- LIME1 (Lck interacting transmembrane adaptor 1)
- ZNF652 (zinc finger protein 652)
- RNF145 (ring finger protein 145)
- VAMP8 (vesicle associated membrane protein 8)
- EPS8L1 (EPS8 signaling adaptor L1)
- EIF4E2 (eukaryotic translation initiation factor 4E family member 2)
- KCNK1 (potassium two pore domain channel subfamily K member 1)
- FBLL1 (fibrillarin like rRNA 2'-O-methyltransferase 1)
- ZNRF1 (zinc and ring finger 1)
- RPL37 (ribosomal protein L37)
- SLC7A11 (solute carrier family 7 member 11)
- METTL25 (methyltransferase like 25)
- IFI30 (IFI30 lysosomal thiol reductase)
- SEMA7A (semaphorin 7A (JohnMiltonHagen blood group))
- CES2 (carboxylesterase 2)
- XBP1 (X-box binding protein 1)
- IMMT (inner membrane mitochondrial protein)
- TIMM9 (translocase of inner mitochondrial membrane 9)
- SLC30A6 (solute carrier family 30 member 6)
- SERPINE1 (serpin family E member 1)
- TMC4 (transmembrane channel like 4)
- FAM117B (family with sequence similarity 117 member B)
- RPL29 (ribosomal protein L29)
- PIM1 (Pim-1 proto-oncogene, serine/threonine kinase)
- AHNAK (AHNAK nucleoprotein)
- OPTN (optineurin)
- LAMB3 (laminin subunit beta 3)
- TBC1D25 (TBC1 domain family member 25)
- FRRS1 (ferric chelate reductase 1)
- TJP1 (tight junction protein 1)
- AMPD1 (adenosine monophosphate deaminase 1)
- NDRG1 (N-myc downstream regulated 1)
- COMMD7 (COMM domain containing 7)
- MT1E (metallothionein 1E)
- TAPT1 (transmembrane anterior posterior transformation 1)
- MSRA (methionine sulfoxide reductase A)
- KMT2C (lysine methyltransferase 2C)
- FAM241B (family with sequence similarity 241 member B)
- MT2A (metallothionein 2A)
- LMO4 (LIM domain only 4)
- IFT70B (intraflagellar transport 70B)
- PTBP1 (polypyrimidine tract binding protein 1)
- EGR1 (early growth response 1)
- COBL (cordon-bleu WH2 repeat protein)
- GTF3C6 (general transcription factor IIIC subunit 6)
- FMNL3 (formin like 3)
- PPP2R5B (protein phosphatase 2 regulatory subunit B'beta)
- DENND3 (DENN domain containing 3)
- GLI2 (GLI family zinc finger 2)

Gene set: KH-CB19
Link: https://pubchem.ncbi.nlm.nih.gov/compound/44237094
